Organism: Homo sapiens
Source: Harmonizome dataset LINCS L1000 CMAP Chemical Perturbation Consensus Signatures
Set type: small molecule perturbation
Association: gene-small molecule associations by differential expression of gene following small molecule perturbation
Measurement: gene expression by L1000 assay

Decreased expression (2):
GAPDH TNFRSF21

Gene set: BRD-K87449521
